Organism: Homo sapiens
Source: Harmonizome dataset Tahoe Therapeutics Tahoe 100M Perturbation Atlas
Set type: drug perturbation
Association: gene-drug perturbation associations by differential expression of gene following drug perturbation
Measurement: gene expression by RNA-seq

Increased expression (100):
- AKAP12 (A-kinase anchoring protein 12)
- IGFBP3 (insulin like growth factor binding protein 3)
- ITGA6 (integrin subunit alpha 6)
- EGFR (epidermal growth factor receptor)
- ESYT2 (extended synaptotagmin 2)
- PSD3 (pleckstrin and Sec7 domain containing 3)
- BAIAP2L1 (BAR/IMD domain containing adaptor protein 2 like 1)
- FNDC3B (fibronectin type III domain containing 3B)
- MYOF (myoferlin)
- ARHGAP42 (Rho GTPase activating protein 42)
- RICTOR (RPTOR independent companion of MTOR complex 2)
- EPS8 (EGFR pathway substrate 8, signaling adaptor)
- SPTBN1 (spectrin beta, non-erythrocytic 1)
- ITPRID2 (ITPR interacting domain containing 2)
- UBA6 (ubiquitin like modifier activating enzyme 6)
- EFNA5 (ephrin A5)
- OGA (O-GlcNAcase)
- LAMA4 (laminin subunit alpha 4)
- ERBIN (erbb2 interacting protein)
- RBM39 (RNA binding motif protein 39)
- SLC20A1 (solute carrier family 20 member 1)
- UBR5 (ubiquitin protein ligase E3 component n-recognin 5)
- TBC1D8 (TBC1 domain family member 8)
- PPARG (peroxisome proliferator activated receptor gamma)
- KMT2E (lysine methyltransferase 2E (inactive))
- ASPH (aspartate beta-hydroxylase)
- RALGPS2 (Ral GEF with PH domain and SH3 binding motif 2)
- ITCH (itchy E3 ubiquitin protein ligase)
- TRIO (trio Rho guanine nucleotide exchange factor)
- DSPP (dentin sialophosphoprotein)
- UACA (uveal autoantigen with coiled-coil domains and ankyrin repeats)
- TSC22D2 (TSC22 domain family member 2)
- EMP1 (epithelial membrane protein 1)
- ITGB4 (integrin subunit beta 4)
- HIBADH (3-hydroxyisobutyrate dehydrogenase)
- PPFIBP1 (PPFIB scaffold protein 1)
- LPGAT1 (lysophosphatidylglycerol acyltransferase 1)
- B4GALT5 (beta-1,4-galactosyltransferase 5)
- KCMF1 (potassium channel modulatory factor 1)
- ANLN (anillin, actin binding protein)
- STK39 (serine/threonine kinase 39)
- XPO1 (exportin 1)
- PLEKHA1 (pleckstrin homology domain containing A1)
- SMAD3 (SMAD family member 3)
- ARHGAP29 (Rho GTPase activating protein 29)
- CAPRIN2 (caprin family member 2)
- PABPC1 (poly(A) binding protein cytoplasmic 1)
- FGD4 (FYVE, RhoGEF and PH domain containing 4)
- PTPRR (protein tyrosine phosphatase receptor type R)
- ADAM9 (ADAM metallopeptidase domain 9)
- MBOAT2 (membrane bound glycerophospholipid O-acyltransferase 2)
- FLNB (filamin B)
- ZEB1 (zinc finger E-box binding homeobox 1)
- JMJD1C (jumonji domain containing 1C)
- AHNAK (AHNAK nucleoprotein)
- HMGA2 (high mobility group AT-hook 2)
- ASAP2 (ArfGAP with SH3 domain, ankyrin repeat and PH domain 2)
- GPRC5A (G protein-coupled receptor class C group 5 member A)
- PARP8 (poly(ADP-ribose) polymerase family member 8)
- ATP2B4 (ATPase plasma membrane Ca2+ transporting 4)
- TRRAP (transformation/transcription domain associated protein)
- VCAN (versican)
- CDH17 (cadherin 17)
- FAM13A (family with sequence similarity 13 member A)
- ERRFI1 (ERBB receptor feedback inhibitor 1)
- NFAT5 (nuclear factor of activated T cells 5)
- PRAG1 (PEAK1 related, kinase-activating pseudokinase 1)
- PRELID2 (PRELI domain containing 2)
- GRB10 (growth factor receptor bound protein 10)
- SLC5A3 (solute carrier family 5 member 3)
- EEPD1 (endonuclease/exonuclease/phosphatase family domain containing 1)
- MBNL2 (muscleblind like splicing regulator 2)
- OPTN (optineurin)
- RAPGEF2 (Rap guanine nucleotide exchange factor 2)
- PCBP2 (poly(rC) binding protein 2)
- PTK2 (protein tyrosine kinase 2)
- HSP90B1 (heat shock protein 90 beta family member 1)
- TNFRSF10B (TNF receptor superfamily member 10b)
- SLMAP (sarcolemma associated protein)
- PSME4 (proteasome activator subunit 4)
- SKAP2 (src kinase associated phosphoprotein 2)
- MBNL1 (muscleblind like splicing regulator 1)
- ERO1A (endoplasmic reticulum oxidoreductase 1 alpha)
- DCAF6 (DDB1 and CUL4 associated factor 6)
- YAP1 (Yes1 associated transcriptional regulator)
- NCKAP1 (NCK associated protein 1)
- MGAT5 (alpha-1,6-mannosylglycoprotein 6-beta-N-acetylglucosaminyltransferase)
- NCOA3 (nuclear receptor coactivator 3)
- NEK7 (NIMA related kinase 7)
- ADD3 (adducin 3)
- KCNK1 (potassium two pore domain channel subfamily K member 1)
- ZNF292 (zinc finger protein 292)
- FAT1 (FAT atypical cadherin 1)
- MED13L (mediator complex subunit 13L)
- GDA (guanine deaminase)
- WDFY3 (WD repeat and FYVE domain containing 3)
- CHD1 (chromodomain helicase DNA binding protein 1)
- AGAP1 (ArfGAP with GTPase domain, ankyrin repeat and PH domain 1)
- CCDC88A (coiled-coil and HOOK domain protein 88A)
- CLIP2 (CAP-Gly domain containing linker protein 2)

Decreased expression (100):
TMSB10 LAMB3 TPT1 ARPC1B DHRS9 KLK10 FTL CALM2 SACK1A SMURF1 RABGEF1 CD55 B2M RPL37A HSP90AA1 ITGA2 RPL35A RPLP2 TXNRD1 RPS8 RPL12 TM4SF1 MXD1 RPS3 F3
ARPC1A RPL23 RPL37 RPS13 ZSWIM6 CD59 RPL26 CAP1 RPL31 VIM RPS12 GAPDH HMGA1 RPS24 RPL30 RPS19 ARPC2 FTH1 CLMP RPL36A PGK1 RPS14 TPM4 RPS27 RPL9
RAB7A RPS21 EGR1 RPL34 RPS25 RPL11 RPLP1 S100A6 SP100 DNAJA1 RPS27A S100A11 PSMA7 KLF6 YWHAB RPL27A EIF5B CHCHD2 BLZF1 RACK1 RPS16 IFI6 RPL8 MYL12A EIF1
LAMC2 RPS23 RPS20 UBC HM13 MIDN RPL36 OSMR RPS29 RPL28 CD63 WSB1 ERGIC1 GNAS THBD RPS17 RPS15 HLA-A ITGB1 CEACAM6 MCL1 TXNIP DSC3 CALU PRRC2C

Gene list: Vinblastine (sulfate)_AsPC-1
Vinblastine (sulfate) perturbation in AsPC-1 cell line (Tahoe Therapeutics)
